Set: RPS6KA3 KO MOUSE GSE51034 SAMPLE 2517
Species: Mus musculus
Database: KEA3, kinase perturbations GEO library
Content: genes that change after a single kinase is perturbed (GEO study)

Genes (281):
Pierce1 Nat8f4 Aldh3b3 Gpr15lg 2610528J11Rik Fads2b Minar2 Aard Aass Adamts15 Agtr2 Alb Aldh3b2 Alx4 Ankrd22 Anxa8 Ap1m2 Aqp3 Arhgef19 Ascl1 Barx2 BC051076 BC068157 BC089597 Bcam
Bcl11b Bnc1 Bnipl Bpifa1 Bpifb9a Bpifb9b Camsap3 Capg Ca12 Cbarp Cblc Cbr2 Cckar Ccnd1 Cd9 Cdc42ep2 Cdh1 Cdhr1 Celsr1 Cers3 Cftr Chl1 Ckmt1 Cldn1 Cldn4
Cldn6 Cldn8 Clic3 Cmpk2 Col14a1 Col17a1 Coxfa4l2 Cpm Crabp2 Creb5 Cryaa Cryba1 Crybg2 Cryga Crygd Cryge Cxcl14 Cyp2f2 Cyp2t4 Cyp2w1 Dapl1 Dbp Dhrs3 Dmrt2 Dpt
Dpysl5 Drc1 Dsc2 Dsg1a Dsg1b Dsg3 Dsp Duoxa1 E330013P04Rik Ehf Elf3 Elmod1 Emx2 Erbb3 Ermard Esrp1 Esrp2 Etnk2 Etv4 Etv5 Ezr Fermt1 Fez1 Fgf18 Fgfbp1
Fhdc1 Fndc1 Foxd1 Foxn1 Foxp2 Gabrp Gjb3 Gjb6 Ccl21f Gm5478 Gpr87 Grhl1 Grhl2 Grhl3 Gsdmc Gsta4 H4c11 Has3 Hemgn H3c15 Hr Hspa2 Hspb1 Idi2 Ifnab
Igsf9b Il17re Insyn2b Itgb4 Jag2 Jup Kcne4 Kcnq5 Klf5 Klk10 Klk1b24 Krt1 Krt13 Krt15 Krt19 Krt4 Krt6a Krt73 Lamb3 Lce1c Lhfpl1 Lhfpl3 Lmntd2 Lratd1 Ly6d
Ly6g6e Lypd3 Lypd6b Mal2 Mall Mapk13 Mapk4 Marchf9 Marveld3 Masp1 Meis2 Mfap5 Mfsd6 Mgat4a Mid1 Mir130a Mir134 Mir200b Mir205 Mir300 Mir369 Mir382 Mir412 Mir496a Mir541
Mmp13 Mpz Mpzl2 Mt2 Myb Nefl Nherf1 Nrarp Ntn1 Nxnl2 Nxpe2 Ociad2 Otor Ovol1 Pagr1a Pcdh20 Phlda1 Pklr Pkp1 Plekhh3 Pof1b Pou3f3 Ppl Ppp1r13l Prom2
Prss8 Ptch2 Rab25 Rab27a Ret Rhov Ripk4 Rtl3 Rtn4rl1 Rxfp2 S100a14 S100a16 Sack1b Sack1h Scarna17 Scel Sectm1a Sectm1b Sema4a Sfn Sfrp5 Shc3 Shh Sim2 Slc38a3
Slc67a1 Snora30 Snord116 Snord14e Snord15a Snord32a Snord49b Snord57 Sox2 Spink5 Spint1 Sprr1a St14 Stard10 Sult5a1 Suox Tac1 Tacstd2 Tbx18 Tbx22 Tfap2a Tgm1 Them5 Tmem150c Tmem45b
Tmem54 Tmem79 Tmprss11a Tmprss11b Tmprss11d Tmprss13 Tox3 Tprg1 Trabd2b Trim29 Tspear Tubb2b Ubl5 Upb1 Upk3bl Uqcrc1 Usp53 Uvssa Vaultrc5 Vegfd Vmn1r174 Vsnl1 Vwde Wnk4 Wnt10a
Wnt4 Wnt7b Zfp503 Zfp219 Zfp750 Zpld1
